Set: Oxaliplatin_SNU-423
Species: Homo sapiens
Database: Harmonizome dataset Tahoe Therapeutics Tahoe 100M Perturbation Atlas
Description: Oxaliplatin perturbation in SNU-423 cell line (Tahoe Therapeutics)
Set type: drug perturbation
Association: gene-drug perturbation associations by differential expression of gene following drug perturbation
Measurement: gene expression by RNA-seq

Increased expression (100):
- COL6A3 (collagen type VI alpha 3 chain)
- MYH9 (myosin heavy chain 9)
- DCBLD2 (discoidin, CUB and LCCL domain containing 2)
- SMAD3 (SMAD family member 3)
- IGFN1 (immunoglobulin like and fibronectin type III domain containing 1)
- HLA-B (major histocompatibility complex, class I, B)
- HLA-A (major histocompatibility complex, class I, A)
- EEF2 (eukaryotic translation elongation factor 2)
- TRIO (trio Rho guanine nucleotide exchange factor)
- LDHA (lactate dehydrogenase A)
- HMGA2 (high mobility group AT-hook 2)
- GLIS3 (GLIS family zinc finger 3)
- SOD2 (superoxide dismutase 2)
- MT2A (metallothionein 2A)
- NONO (non-POU domain containing octamer binding)
- MLPH (melanophilin)
- ITGA3 (integrin subunit alpha 3)
- HDAC9 (histone deacetylase 9)
- BICC1 (BicC family RNA binding protein 1)
- TPT1 (tumor protein, translationally-controlled 1)
- ASPH (aspartate beta-hydroxylase)
- HIVEP2 (HIVEP zinc finger 2)
- TNIP1 (TNFAIP3 interacting protein 1)
- INTS6 (integrator complex subunit 6)
- CD59 (CD59 molecule (CD59 blood group))
- LOC112694756 (uncharaterized LOC112694756)
- HUWE1 (HECT, UBA and WWE domain containing E3 ubiquitin protein ligase 1)
- VCL (vinculin)
- EXT1 (exostosin glycosyltransferase 1)
- VEGFA (vascular endothelial growth factor A)
- PGK1 (phosphoglycerate kinase 1)
- RPL37 (ribosomal protein L37)
- ATXN1 (ataxin 1)
- RPL35A (ribosomal protein L35a)
- EEF1A1 (eukaryotic translation elongation factor 1 alpha 1)
- RPL37A (ribosomal protein L37a)
- DST (dystonin)
- RPL11 (ribosomal protein L11)
- DUSP10 (dual specificity phosphatase 10)
- ZMIZ1 (zinc finger MIZ-type containing 1)
- COL5A1 (collagen type V alpha 1 chain)
- FAM20C (FAM20C golgi associated secretory pathway kinase)
- BNIP3 (BCL2 interacting protein 3)
- TMSB4X (thymosin beta 4 X-linked)
- IQCJ-SCHIP1 (IQCJ-SCHIP1 readthrough)
- HLA-C (major histocompatibility complex, class I, C)
- CEP250 (centrosomal protein 250)
- AHNAK (AHNAK nucleoprotein)
- NUMA1 (nuclear mitotic apparatus protein 1)
- VCAN (versican)
- SRRM2 (serine/arginine repetitive matrix 2)
- RPL9 (ribosomal protein L9)
- HNRNPA2B1 (heterogeneous nuclear ribonucleoprotein A2/B1)
- NHS (NHS actin remodeling regulator)
- FLNA (filamin A)
- PLEC (plectin)
- USP9X (ubiquitin specific peptidase 9 X-linked)
- RNF213 (ring finger protein 213)
- RPL31 (ribosomal protein L31)
- SPTBN1 (spectrin beta, non-erythrocytic 1)
- RPL13A (ribosomal protein L13a)
- RPLP2 (ribosomal protein lateral stalk subunit P2)
- APP (amyloid beta precursor protein)
- RPL38 (ribosomal protein L38)
- HSPA8 (heat shock protein family A (Hsp70) member 8)
- RPL23 (ribosomal protein L23)
- LAMC1 (laminin subunit gamma 1)
- RBFOX1 (RNA binding fox-1 homolog 1)
- MSN (moesin)
- IMMP2L (inner mitochondrial membrane peptidase subunit 2)
- MACF1 (microtubule actin crosslinking factor 1)
- EEF1G (eukaryotic translation elongation factor 1 gamma)
- PPFIBP1 (PPFIB scaffold protein 1)
- SPTAN1 (spectrin alpha, non-erythrocytic 1)
- HLA-E (major histocompatibility complex, class I, E)
- ENO1 (enolase 1)
- ACTN1 (actinin alpha 1)
- KCNMA1 (potassium calcium-activated channel subfamily M alpha 1)
- ADAMTS14 (ADAM metallopeptidase with thrombospondin type 1 motif 14)
- SLC38A2 (solute carrier family 38 member 2)
- SYNJ2 (synaptojanin 2)
- RPS24 (ribosomal protein S24)
- CPNE1 (copine 1)
- AFDN (afadin, adherens junction formation factor)
- RPS25 (ribosomal protein S25)
- RPS16 (ribosomal protein S16)
- FTL (ferritin light chain)
- ACTG1 (actin gamma 1)
- SERPINE1 (serpin family E member 1)
- SFTPA2 (surfactant protein A2)
- DYNC1H1 (dynein cytoplasmic 1 heavy chain 1)
- FBXL7 (F-box and leucine rich repeat protein 7)
- EPAS1 (endothelial PAS domain protein 1)
- NAV1 (neuron navigator 1)
- HNRNPA1 (heterogeneous nuclear ribonucleoprotein A1)
- SVIL (supervillin)
- MICAL2 (microtubule associated monooxygenase, calponin and LIM domain containing 2)
- SHB (SH2 domain containing adaptor protein B)
- TBC1D8 (TBC1 domain family member 8)
- HNRNPU (heterogeneous nuclear ribonucleoprotein U)

Decreased expression (100):
GAPDH, VIM, NAMPT, UGCG, MARCKS, GOLGA4, PABPC1, ELL2, P4HB, RBPJ, CADM1, JMJD1C, PTMA, P4HA1, ZMYND8, SPARC, ZNF292, RTN4, ZFP36L1, PNRC1, UBC, SCD, AKAP12, PLIN2, HSPA5,
HSP90B1, MXI1, ABCA1, EDIL3, TPM4, DEK, ERO1A, MAP4, PAPPA, RAI1, RB1CC1, RBM39, SNX9, GNAS, SBF2, NUCKS1, WASF2, ATP13A3, TXNIP, FNDC3B, KDM2A, ITGB1, PRKRIP1, RPL32, CASK,
CCNL1, CTSD, WSB1, HMGA1, RAB7A, DIAPH2, BASP1, ARF4, KLF6, EIF4A1, PTBP3, MMP12, KMT2E, CLMP, ZCCHC7, RAB1A, IER3, CD99, TMEM41B, TKT, ARFGAP3, PNISR, GARS1, SEC24A, TAPBP,
LMAN1, RPL8, CD44, RPS23, ASTN2, TANC2, TOP2A, CXCL8, PTPN12, POLR2A, IQGAP1, PDIA3, C3, NPEPPS, PHIP, UBXN4, PCBP2, COL1A1, KMT2C, LRRFIP1, SETD5, NT5C2, UBA6, RABGEF1, TMEM263
